Set: CPC004 HA1E 24H-trichostatin a-10.0
Species: Homo sapiens
Database: Enrichr library LINCS L1000 Chem Pert
Set type: genes differentially expressed after treatment with a drug or compound
Resource: https://clue.io/

Up-regulated or higher (228):
CD58, ALDOB, SLC25A14, COPZ2, CFH, ARPP19, EP300, TGFBR2, NFKB2, ATP6V0E1, ARHGDIA, C1QB, CHRNA2, HLA-DRA, GUCY1B2, CAPG, ACOT9, NOTCH1, PROS1, CA4, JAK3, RAB3GAP2, LAMA3, APLP1, CPNE3,
IMPG1, SMC1A, PTGES, COPS8, DNAH7, IL16, ENDOU, WSB2, ZNF91, ALMS1, FAS, HNRNPL, IL17RC, ATP6V0A2, BPESC1, EPHA3, DST, C2CD2L, DPM2, ATXN7L1, TEDC2, ANKRD12, AKAP9, TMEM97, ANGPTL2,
FAXDC2, GUCY1B1, LAP3, ACAT2, PLXND1, HSPH1, EDNRA, RETREG2, DR1, AURKA, NSG2, FKBP3, ADCYAP1, VCAM1, HAB1, KCNH6, ERBB3, GALNT3, APOA1, DKFZP434A062, ITPK1, XK, MTERF3, SLC2A6, BEST2,
AHCYL2, GK, ZNF816, WASHC3, BNC2, NPHP4, APIP, LILRB3, APLNR, CD81, DNMT3L, GNA14, CYP39A1, ACTL7A, ACVR2B, ARFGEF1, ANKRA2, ABHD2, DAG1, CDK13, CASP1, VAMP2, ZKSCAN4, PRDX3, GHR,
DHRS12, GAL, NBR1, AGFG2, CMPK1, CCT6A, ZNF821, LEPR, MTF2, EIF3A, GSC2, CINP, SPAG7, RASA1, COL18A1, NFIB, REEP4, ASB4, TCP11L1, DDX27, APBB2, ADAMTS7, GID4, CRH, CPOX,
CALU, AP1S1, PTMA, PAGR1, H2AX, INPP5B, WNT7A, IGSF3, ASS1, ZNF516, IGHM, CES2, GP9, ABCA1, APEH, CHRNA3, CLOCK, PRG4, TRIM2, ARID1A, TAF5, PPT1, ITGA2B, HMGXB4, NABP2,
ZNF813, ALDH3A1, MRM1, ITGB4, FASTKD5, NPM1, NUSAP1, COL1A1, ZNF83, COPS7B, GP2, CCKBR, KDM6A, KIF18B, BIRC5, TADA3, DCUN1D4, MEIS3P1, GOLGA1, NCR3, CYP1B1, CLDN18, TCTA, ESR2, C2CD3,
ADIPOR1, GOLGB1, NUP160, ACVRL1, HES1, ASPH, BTF3P11, DPF2, MELK, HDAC6, CACNA1D, FRS2, AOX1, AZGP1, COG4, IFT122, CLASP2, CYP2R1, CCNA1, PPP1R3D, APOE, ZNF862, ELP4, TLE1, AVP,
TLR5, BCL6, ARFGAP1, BRCA2, ARHGAP33, GP6, IPO7, C1QA, ZNF586, AKR1C2, KCNF1, ADRA1A, CCR9, DTNB, ENPP1, ITGA2, KAT2B, POGLUT2, ANXA11, CDC14B, CENPN, FRMPD1, DPT, AKAP13, OSGIN1,
ELK1, TCP10L3, CDKN2A

Down-regulated or lower (234):
GFI1B, PXN, COL10A1, CD52, C2CD2, PTPN1, AMD1, TOP2A, NRBP1, PTGER4, CENPE, HSD17B11, CEP135, KDELR2, NOSIP, APBB2, BRF2, BNIP1, CCL5, ATP6V0E1, NUP133, TSPAN3, BRD4, FGFR1, DUSP4,
GAPDH, CAD, ADGRE3, GMNN, CAV1, AICDA, COL8A1, DNAH17, CCKAR, OXCT1, DEGS1, KIFBP, GNG11, EHMT1, TCERG1, ANK2, QTMAN, ARL4D, TALDO1, ADGRE5, AIMP2, BUB1B, ATP2A3, CYP2A7P1, CATSPERG,
CAMSAP1, VPS72, CETN2, GET1, H4C4, RPN1, CSPG5, LYRM1, ERVMER34-1, TMPRSS3, CPS1, CALM1, ELF4, CROCC, HBB, ID3, BICD2, HAX1, RAC2, HROB, GLOD4, PRDX6, ATRAID, TMCO1, SH3BP5,
NPR2, GBX1, FFAR2, GRK3, CD36, ID4, CRHR2, CAST, LINC01565, TMED10, HAVCR1, NUSAP1, TOX4, BCLAF1, PSMC6, SHB, CTNND1, FOXI1, RBM12B, FAIM, MYO15B, ACVR1, CTRL, CLEC4M, GALE,
AP3D1, CCDC30, DCAF8, CALML3, ABHD6, HHLA1, EPRS1, FGA, FUBP1, CDC14A, DOK4, DHRS2, ARHGAP33, ADCY2, HRC, CLXN, RGS2, CTTN, FTSJ1, ABCF2, COL11A1, OGT, LYSET, BCR, CTR9,
TRMT5, DDX3X, CHRNA4, MTDH, GHITM, BLCAP, ARID5B, EPHA3, ANXA11, APOBEC3G, ALPK1, EIF4A1, CD207, C1orf56, CALHM2, RECK, PTGES, DOCK6, CHD7, EIF5A, EIF3M, GRK2, DAXX, MYL9, TANC2,
EFHD1, GJA5, DCK, CYB561D2, EAF2, CYFIP2, COX7C, ARHGAP4, CLEC7A, FOXF1, AASDHPPT, BTN1A1, CALY, KCTD5, HHEX, PCLAF, MNAT1, ACSL5, H2BC8, LRP3, JPT2, GDI2, ANAPC5, AKAP13, SLC25A46,
COA1, LINC00597, ADCY3, COL16A1, EYA2, CRIPT, FAM13A, ATRX, FDFT1, CNOT7, CD28, CAMK2G, C6orf62, NUS1P3, CHP2, IL1A, ALG6, BLK, CNOT6, GAA, ASGR1, CD244, MAPKAPK2, NIPSNAP1, GABRR2,
BOP1, DDX43, JMJD6, POP4, CDR2, AOX1, KRAS, RFX5, CCZ1, KNG1, CYP1A1, ALMS1, ADM, PSMC4, PIGB, CD63, PPWD1, CD7, XBP1, OXA1L, CRYZ, DTNA, BLZF1, RMI1, SFN,
HLA-DMA, DRAM1, ACTR2, POLD4, ATP5PB, RADX, CYLD, ASAH1, ZNF10
